# FZD6 knockdown 96h HA1E

Organism: Homo sapiens
Source: Enrichr library L1000 Kinase and GPCR Perturbations
Set type: genes differentially expressed after knockdown, knockout, mutation or overexpression of the named gene
Resource: https://clue.io/

Up-regulated or higher (300):
AASDHPPT, AKAP5, ALDH1L1, ALG13, ALPK3, ANKRD6, ARB2A, ARC, ARFIP1, ARHGAP6, ASF1A, ATG10, ATP2B3, ATP5F1A, ATP5PB, BAIAP2, BCL2L10, BICRA, C11orf16, C11orf58, C2CD3, CACNA2D1, CALHM2, CAMTA2, CARF,
CBX8, CCDC198, CCDC33, CCDC87, CCKAR, CCNE2, CD22, CD300A, CD52, CDC27, CDC40, CDH4, CDHR1, CDK17, CDYL, CEBPB, CEBPD, CEP192, CEP76, CFAP46, CLN6, CMKLR2, CNOT4, COA7, COL4A4,
COPB1, CPLANE1, CRY2, CRYGC, CSNK1G3, CTNNA1, CTNNA3, CYBC1, CYP2A7P1, DBN1, DCHS2, DDA1, DDN, DDX31, DEDD, DHDDS, DHTKD1, DIS3, DLGAP2, DLGAP4, DOP1A, EFR3A, EIF3M, EIF4E2, ELL,
EMX1, ERGIC3, ESR2, EXOSC5, FADS3, FAM76A, FEZ2, FLJ20712, FNDC3A, FOXH1, FOXJ1, FOXL1, FSCN2, FUT5, GAR1, GBX1, GEMIN7, GIGYF2, GLUD2, GNB5, GOSR1, GPATCH2, GPS1, GPX5, GTPBP1,
H2AC4, HDAC3, HES2, HOXA4, HPS1, HPS6, HRH2, HROB, HSD3B1, IFNA17, IFNB1, IGHA1, IKBKB, IL36RN, INE1, INTS3, IQSEC1, IRF4, JADE2, KATNIP, KCNK13, KCNMA1, KIF25, KIF3B, KIR2DL5A,
KLHDC10, KRT19P2, LAGE3, LARP7, LEP, LINC00474, LINC01558, LMAN1, LOC100131510, LOC441204, LSR, MACIR, MAGEF1, MAPK4, MBNL2, MED27, MEF2D, METTL4, METTL9, MLST8, MORC2, MRM3, MTMR8, MTRF1, MTUS2,
MYBPC2, MYO15A, N4BP1, NBR2, NEU2, NEUROG3, NHEJ1, NIPSNAP1, NKIRAS2, NME1, NME5, NOX3, NSUN7, NUDT2, NUP155, NXF2, OBP2A, OR12D2, OR3A2, OR7E19P, OSBP, PACRG, PDE1C, PDE7B, PDPK1,
PHLPP1, PHYHIP, PIK3C3, PIK3R3, PLCG2, PLEKHH3, PMFBP1, POLDIP3, POLR2H, POM121, POU2F1, POU4F3, PPFIA2, PPIAL4A, PPP4R2, PRB3, PRDM16, PRKG2, PSG11, PSG7, PSMD11, PTCD3, PTPN1, PTPRF, R3HCC1L,
RAB17, RAB27A, RAC1, RAD54B, RANBP1, RARA, RAX, RBBP9, RBM17, RBP4, RHBG, RHOT1, RIMS2, RNF208, RNF38, RNF40, RNF6, ROCK1, RPAIN, RPGRIP1L, RPL13, RPL28, RPL30, RPL7, RPS3A,
RRP12, RTF1, RYK, SARDH, SCAI, SH2B3, SH2D3C, SH3BP4, SIPA1L1, SLC12A5, SLC1A2, SLC1A5, SLC26A6, SLC30A3, SLC49A3, SLC4A1, SLC6A1, SLC7A2, SLC7A4, SMIM14, SPG21, SPINT3, SSX5, SSX7, ST3GAL2,
ST3GAL4, STAR, STAT5A, STATH, STEAP1B, STRN4, SUGP1, SUPT5H, SUPT6H, SYNPO2L, SYT12, SYT17, TAAR3P, TAOK2, TAPBPL, TDRD1, TFIP11, THG1L, TIMM10B, TMEM74B, TNFSF11, TP53I11, TRADD, TRIL, TRIM26,
TRPC2, TRPV5, TSPAN2, TTC4, TTTY2, TUBA8, TUBB1, TXN2, TXNL4B, UBA6, UFSP2, USE1, USP21, VPS53, WIPI2, WNT8B, WRN, ZFAND3, ZFTA, ZMIZ2, ZMYM3, ZNF354A, ZNF391, ZNF480, ZNF787

Down-regulated or lower (300):
BBC3, NCF2, ARHGEF26, NIN, PRX, TTLL3, CHRNE, RDH8, RFTN1, NUP88, RBFA, TMPRSS2, RPL27, THY1, SMC1A, TAOK1, FAM149B1, POLG, IL1RN, LETMD1, CELA2A, RNF2, CASR, KRT37, ACRV1,
CHST8, ELP6, LTA, LOC441601, RPN2, PMEPA1, PPARG, MYH13, FEN1, LFNG, MADD, PREB, LHX5, ATF7IP, RPL3, FGF3, EXD3, ARHGAP1, CD46, ADAM2, NFYB, PSD4, ZNF646, HDGF, F13A1,
KRR1, LOC647070, KLHL25, ARHGAP24, POU4F2, LOC79999, POLR1HASP, FLT3LG, CBLN1, ZNF778, KIAA0930, SP4, LINC00260, ATP6V0A2, COL14A1, ASCL3, PEMT, CTSW, MYOZ3, FDPS, NPFFR1, GTF2H3, KCNAB2, TEDAR, FBXO41,
ATP6V0D1, PIM2, TRAFD1, TAPBP, KNL1, ELAVL2, TRAPPC4, ADAMTS6, RNPEPL1, KCNAB3, MAP1A, DNAJA2, EEF1AKMT2, EMID1, IKZF4, SEM1, ADAMTSL3, EFS, GGTLC2, GSTT4, LIME1, RRH, DNM2, BARX2, FOXM1,
MYO1B, RASAL2, SNRNP35, RPS13, LOC100127886, WDR11, HERC3, ACTR1B, GOLGA8A, SCAND2P, TUBB2A, TRGV5, ZMAT4, PPT2, POLR3F, RP2, CLDN16, LAD1, CDR2L, SNRK, PRCP, CEP135, SCLY, IGHG1, OGG1,
LSS, GLCE, THAP9, KIR2DL1, HRH4, GPR176, SCCPDH, CRCP, CMA1, PAXIP1, PHACTR4, MTCL2, GGA2, CCN1, GUSB, GDAP1L1, UBE2L3, ATP5F1D, CD247, RGS19, OLAH, NRIP2, PNN, KRT31, DCAF8,
SLC2A11, H3-4, MST1, TCF25, MED31, CORO7, DYRK1A, DICER1, MLXIPL, CDC25A, TM2D1, SLC9A5, CAMKMT, AOC3, MRPL41, PRPS1L1, IHH, KIR2DL2, PSMB10, STAMBPL1, GEMIN4, NCAPH2, DAPP1, LOC100506571, PCYT1A,
RASIP1, MS4A5, DNM1, LINC00312, DHCR24, CELSR3, TRBC2, SERPINF2, RETSAT, PCF11, CCNT1, EDC4, INSRR, FSCN3, RNF185, ADAMTSL2, TARBP2, TONSL, RAD51D, MROH9, SP140L, DGUOK, PKD2L2, TCF3, GRIN2C,
KPLCE, ANKRD36BP2, LINC00328, HSD17B3, TRPM2, MEAF6, ANKRD2, NDUFAF5, PDE10A, ADAM17, BAZ2A, FCGR1A, CCDC144A, ACAP1, KRT3, SOD2, VPS4A, PGAM2, USP5, PRSS21, FXN, CETN1, ZWINT, DKKL1, SLC36A1,
HTR1F, POU3F1, SETD2, KIF5C, TNFSF10, ITFG2, ATXN7, MMP15, OR5I1, GOLGA8B, RUSF1, TMED5, AP4E1, SLC25A31, OR1F2P, SH3TC2, ARMC8, CMTR1, SLC12A8, TLL1, CDK16, MYH4, ATG16L1, HOXA11, LPCAT3,
B4GALNT1, SERPINB3, MXRA5, ACVR1B, CARD10, TBXAS1, IST1, FKBP6, MAP3K12, ACTA2, LOC646934, C1orf35, SLC33A1, CHST10, NXPH3, MCF2L2, TSBP1, POLR2A, NFS1, GPSM3, KDM4D, PCNP, GHSR, GNL3LP1, NSD1,
TNFSF9, FAM204A, SKAP1, SLC11A2, NKTR, CDK13, TNP1, FBXO4, HS3ST3B1, ACHE, THTPA, C6orf47, PLAAT4, ZNF492, AMHR2, PRDM5, PLP2, UBE4A, NPC1L1, KCNE5, APBB3, ADAM20, SYCE1L, USP49, OMD
